# Hesperidin_A-172

Organism: Homo sapiens
Source: Harmonizome dataset Tahoe Therapeutics Tahoe 100M Perturbation Atlas
Set type: drug perturbation
Association: gene-drug perturbation associations by differential expression of gene following drug perturbation
Measurement: gene expression by RNA-seq

Hesperidin perturbation in A-172 cell line (Tahoe Therapeutics)

Increased expression (100):
CDH13, PTMA, KCNMA1, S100A10, TPT1, SPARC, ABI3BP, ADAMTS6, DIRAS3, PLAT, ZEB1, GBE1, SLC39A11, TPM4, HSP90AB1, MSI2, HNRNPA2B1, RPS24, TRIO, FN1, NUCKS1, RPL35A, CCND1, SLC25A37, ASPH,
RPS6KA2, SEPTIN7, GOLGA4, INSIG1, MXI1, SERPINE2, POTEF, DDIT4, ERO1A, MACF1, HELZ, CENPF, HSPA9, NDRG1, HIVEP2, SUCNR1, CALM2, PGK1, ACTG1, RPL37A, DTNA, KRT81, BHLHE40, FMNL2, CNOT2,
P4HB, FCHSD2, DENND1A, MDM2, NPM1, SQSTM1, ARID4B, HSP90AA1, INSIG2, RPS8, YWHAG, TNFRSF10B, ANKRD11, DGKG, ENO1, RPLP1, CYLD, IFIT2, NUP58, NAMPT, EGLN1, PDK3, RPS23, HNRNPU, NT5C2,
PICALM, ZFP36L1, GADD45B, MAP3K2, PBX3, RPS6, LRRC17, DYRK1A, ABTB2, CNNM2, CSTB, RBPJ, PABPC1, ATP13A3, FAM107B, RPS14, HSP90B1, DNAJC3, UPP1, BMPR2, SPIRE1, CTBP2, SORBS2, YWHAB, RPL31

Decreased expression (100):
- DCBLD2 (discoidin, CUB and LCCL domain containing 2)
- LOX (lysyl oxidase)
- TMSB10 (thymosin beta 10)
- FBN1 (fibrillin 1)
- CD44 (CD44 molecule (IN blood group))
- MT2A (metallothionein 2A)
- IGFBP3 (insulin like growth factor binding protein 3)
- GLIS3 (GLIS family zinc finger 3)
- AKAP12 (A-kinase anchoring protein 12)
- COL8A1 (collagen type VIII alpha 1 chain)
- COL1A2 (collagen type I alpha 2 chain)
- COL3A1 (collagen type III alpha 1 chain)
- UBC (ubiquitin C)
- NAV1 (neuron navigator 1)
- ANXA2 (annexin A2)
- ZBTB20 (zinc finger and BTB domain containing 20)
- THBS2 (thrombospondin 2)
- SERPINE1 (serpin family E member 1)
- LOXL2 (lysyl oxidase like 2)
- GAPDH (glyceraldehyde-3-phosphate dehydrogenase)
- COL5A2 (collagen type V alpha 2 chain)
- MAP1B (microtubule associated protein 1B)
- NHS (NHS actin remodeling regulator)
- AHNAK (AHNAK nucleoprotein)
- LOC112694756 (uncharaterized LOC112694756)
- STC1 (stanniocalcin 1)
- RAI14 (retinoic acid induced 14)
- PSD3 (pleckstrin and Sec7 domain containing 3)
- TFPI (tissue factor pathway inhibitor)
- MYADM (myeloid associated differentiation marker)
- UAP1 (UDP-N-acetylglucosamine pyrophosphorylase 1)
- MARCKS (myristoylated alanine rich protein kinase C substrate)
- DST (dystonin)
- TXNIP (thioredoxin interacting protein)
- RSAD2 (radical S-adenosyl methionine domain containing 2)
- IFITM1 (interferon induced transmembrane protein 1)
- SPTAN1 (spectrin alpha, non-erythrocytic 1)
- WWTR1 (WW domain containing transcription regulator 1)
- RBM25 (RNA binding motif protein 25)
- MEIS2 (Meis homeobox 2)
- ERRFI1 (ERBB receptor feedback inhibitor 1)
- OSMR (oncostatin M receptor)
- IQGAP1 (IQ motif containing GTPase activating protein 1)
- IFITM3 (interferon induced transmembrane protein 3)
- VEGFC (vascular endothelial growth factor C)
- AKAP9 (A-kinase anchoring protein 9)
- EHBP1 (EH domain binding protein 1)
- FBXL7 (F-box and leucine rich repeat protein 7)
- HDLBP (high density lipoprotein binding protein)
- LDHA (lactate dehydrogenase A)
- PARP14 (poly(ADP-ribose) polymerase family member 14)
- C1D (C1D nuclear receptor corepressor)
- HLA-C (major histocompatibility complex, class I, C)
- MB21D2 (Mab-21 domain containing 2)
- VCL (vinculin)
- MX2 (MX dynamin like GTPase 2)
- FLNB (filamin B)
- EIF2AK2 (eukaryotic translation initiation factor 2 alpha kinase 2)
- RNF213 (ring finger protein 213)
- GULP1 (GULP PTB domain containing engulfment adaptor 1)
- ITGA2 (integrin subunit alpha 2)
- PLOD2 (procollagen-lysine,2-oxoglutarate 5-dioxygenase 2)
- ACTN4 (actinin alpha 4)
- IGF2R (insulin like growth factor 2 receptor)
- DOCK5 (dedicator of cytokinesis 5)
- STAT1 (signal transducer and activator of transcription 1)
- MT1X (metallothionein 1X)
- HLA-B (major histocompatibility complex, class I, B)
- POLR2A (RNA polymerase II subunit A)
- TUT7 (terminal uridylyl transferase 7)
- IFI6 (interferon alpha inducible protein 6)
- ARHGAP5 (Rho GTPase activating protein 5)
- SVIL (supervillin)
- ADAR (adenosine deaminase RNA specific)
- PPFIBP1 (PPFIB scaffold protein 1)
- PRELID2 (PRELI domain containing 2)
- LRRTM4 (leucine rich repeat transmembrane neuronal 4)
- COL4A2 (collagen type IV alpha 2 chain)
- TDRD7 (tudor domain containing 7)
- RABGAP1L (RAB GTPase activating protein 1 like)
- APP (amyloid beta precursor protein)
- TMOD1 (tropomodulin 1)
- SMC5 (structural maintenance of chromosomes 5)
- GNAI2 (G protein subunit alpha i2)
- SLC6A6 (solute carrier family 6 member 6)
- NF1 (neurofibromin 1)
- CLU (clusterin)
- CALU (calumenin)
- DKK3 (dickkopf Wnt signaling pathway inhibitor 3)
- MYO9A (myosin IXA)
- MBD5 (methyl-CpG binding domain protein 5)
- CAPN2 (calpain 2)
- FLNA (filamin A)
- ANKRD36 (ankyrin repeat domain 36)
- ITPRID2 (ITPR interacting domain containing 2)
- PXDN (peroxidasin)
- SON (SON DNA and RNA binding protein)
- TRPC1 (transient receptor potential cation channel subfamily C member 1)
- LAMB1 (laminin subunit beta 1)
- NID1 (nidogen 1)
